pyrantel
Homo sapiens, Harmonizome dataset LINCS L1000 CMAP Chemical Perturbation Consensus Signatures

Set type: small molecule perturbation
Association: gene-small molecule associations by differential expression of gene following small molecule perturbation
Measurement: gene expression by L1000 assay

Increased expression (16):
CDC42 SYNM POLR2I NFKBIB TPST1 GNA12 U2AF2 PRKAA2 RRP8 CRYGB DNAJC12 ITCH DLK1 BCAS1 CANT1 PGK2

Decreased expression (19):
MED31, STUB1, ARHGEF15, TRAPPC3, FZD8, TACR3, LINC03124, PSAP, CADM3-AS1, MRPS18C, EPB41, GP2, MTOR, KANSL3, ITGAX, SLC22A14, NCF2, ZNF549, ATXN8OS
